MCF7 LUMINESPIB 10NM 24H
Homo sapiens, Enrichr library Sciplex Drug Perturbation Signatures 2025

Set type: genes differentially expressed after treatment with a drug or compound
Resource: https://jaspar.elixir.no/

Up-regulated or higher (500):
ARID2, EIF4G3, BTBD9, GSK3B, SF3B3, BCL2L1, ASH1L, GRHL2, LGR4, CEMIP2, LGALS12, THEM4, IRS1, EML5, HHAT, LRRC58, MDN1, TMEM120B, ECE1, ANKAR, AK1, HDAC8, ST3GAL2, SBF2, OLA1,
CD24, SDK2, STRN3, SNX14, HSPA8, TPR, ULK1, STC1, MARCHF7, FAF1, ERBB3, ELAPOR1, PAAF1, DDI2, CORO1B, EPS15L1, WIPI1, DOCK1, MALRD1, GRB2, SPDEF, FAM117B, SLC26A2, CCSER1, UBE2G1,
ATXN2, FRMD5, ABCA5, KDM5A, PTOV1, CCDC170, EXOC4, ARL6IP5, NT5C2, ATXN1, APP, ATRNL1, ANKRD11, SPOPL, ACVR2A, DLG1, RABEP1, GALNT15, PPM1K, SEC16A, BASP1, MLPH, NRG3, CHD9, DEPTOR,
AMZ1, HIVEP3, SOS2, KPNA1, SLC25A2, SHTN1, KRT19, MYO9A, FLNA, TMBIM4, SLC7A2, PROC, STAG2, LRRFIP1, MARVELD2, MBD5, SLC5A6, TPT1, LTBP1, NR3C1, MAP7, CLU, ROCK2, PDZD8, FREM2,
SLC43A2, KPNA6, USP40, DLGAP3, NCAM2, LARGE1, SOS1, NOS1AP, MARK4, MCU, LPP, GNB1, PCNX4, CCDC186, PSMA3, TTPAL, TINCR, AP3D1, PKIB, ATP6V1G1, GAB2, GNGT1, ADCY1, COL5A1, HIBCH,
AOPEP, ARRDC1, ST7L, DCAF11, SGMS1, NR2C2, GATA3, SLC6A6, PCYOX1, SEZ6L2, NCKAP5, UBE4B, UBL3, GPR137C, ANO10, METTL2A, WDR37, TRIP12, SLC19A2, KRT8, SGCG, H2BC5, TM7SF3, S100PBP, MIB1,
SAMD12, AVL9, PHF2, TAOK3, MFSD12, ARHGAP35, CGN, SLC27A4, BIRC6, DNAJC13, LCLAT1, ARFGEF1, SHANK2, HECW2, TANC1, PITPNC1, SLC24A3, DST, HERC1, PTPRK, RABGAP1, EXOC7, H2BC8, MTDH, LRP10,
ZFAND3, SLC38A2, NCOA1, ATP1B3, FAM91A1, N4BP2L2, RNF43, LYPD6, CUEDC1, TMEM135, GRAMD1A, BPTF, MAP4K3, PDCD4, HERC4, BLTP1, ZNHIT1, TMEM64, COL12A1, SIDT1, MAML3, WDFY3, MYO5C, INTS3, NUCB2,
NHERF1, TNRC6B, CNKSR3, CYB561, SNX29, C5AR2, JAK2, CSDE1, TNPO3, PARD3B, PRKCE, TFF3, CTSD, MRTFB, DYNC1H1, TMEM164, NIPAL3, PPP2R2C, ADAMTS19, RSRP1, ZNF43, MACF1, PHF21A, H4C8, TLK1,
BAZ2B, NEK7, KIAA0319L, VIRMA, DSCAM, ANK3, GOLGB1, PRKG1, NRDE2, KMT2C, PLOD2, NBEAL1, EPHA6, METTL16, PTPN21, SRRM2, DNAJC15, WWC3, AFDN, ALCAM, DGKZ, ABAT, UBXN4, PPFIA1, TBL1X,
H3C4, FTSJ3, EHMT2, ATP6V1A, MYO1E, PCDH9, ROBO1, RPS9, PGR, HSP90AB1, STIM1, TBCA, AKAP9, SLC38A1, GDNF, TBC1D9B, DYNC1LI2, SLMAP, PSMD2, TMBIM6, ZC3HAV1, PKP4, TBC1D5, HELZ, UBP1,
PSMD6, SF3B1, BAX, NCKAP1, RDX, VPS53, TFAP2C, AMFR, ENSA, RHBDD1, TMED3, PDSS2, CADM1, ZNF292, CDSN, NRCAM, THSD4, CSPP1, NXNL2, TLK2, LMBR1, GLS2, KLHL36, PPIF, ERGIC1,
PTPRG, VCP, INO80D, FARS2, TIAM2, FHIT, SP140L, FOXK2, HSPB1, LEPROT, ARFGEF2, CDC42SE1, STC2, HAGH, RERE, PTGES2, STARD13, SETD5, CLTC, CMBL, GREB1, VPS35, ATRX, JMY, FKBP4,
PRXL2A, MRS2, MUC1, SERPINA2, XPO1, SYNJ2BP, VSIG10, AGR2, UBR4, UBE2B, ITSN2, SRPK2, CALCR, SRGAP1, BABAM2, PPP1R13B, YIPF2, ZNF652, ATP8B2, OSBPL9, ZNF33A, DNAJC6, SNAP29, IMMP2L, KDM5B,
CDPF1, RGS6, TTC1, HSP90AA1, PRSS8, ASAP1, IGFBP4, PTPN13, PAWR, HS3ST3A1, BCAS4, PATJ, BMPR2, XPO6, FAM120A, CC2D1A, RPL31, POC1B, HSPH1, CEP350, TRIM56, PERP, GANAB, PPL, OTUD7B,
MYH14, KIDINS220, CRKL, PHIP, BCAS1, GAN, AHNAK, LRCH3, MAPK10, OVOL2, MACROD2, EEF1A2, HS6ST1, ZKSCAN1, TMED10, H2AC6, ST6GALNAC2, VGLL4, DNAJB6, UEVLD, SNX4, PLXDC2, STXBP5, GRN, AGFG1,
IFNAR1, SRSF10, THBS1, ABCC5, RIN2, COP1, CANX, LRPAP1, NRIP1, MAVS, RALGAPA1, NR2F2, MON2, SDCCAG8, MYO6, RNF13, MYOF, WIPF1, MED13L, CPNE3, WDR59, TRIM4, DNAAF9, GSTM3, SLC30A5,
COPS2, CAMSAP2, LRBA, MBOAT7, FAM107B, AHCYL2, ADARB1, GIGYF2, NPEPPS, MVP, CELSR2, ARL15, SUSD6, NRP1, CAND1, BCAS3, TNRC6A, TPBG, PARP4, S100A14, KLHDC10, TP53BP1, NPNT, PSMD1, EP400,
ARHGAP29, PMEPA1, WDR44, KIF13A, SFXN2, GNS, FGD4, THOC2, EPB41L1, AP2A2, ABCA2, PLEKHA1, SLTM, ACBD6, AGPAT3, IVD, COA1, TOM1L1, RARA, SLC35B2, SH3BP5, MECOM, S100A10, TM7SF2, RAB3GAP2,
RUSC2, RSL24D1, PREX1, RBM14-RBM4, CLUH, TMPRSS4, STAU1, FGGY, TYW1, ARID1B, FAM168A, CARHSP1, HSPD1, MED13, CHD6, PRR14L, CMTM6, CHURC1, DCDC2, HSPA1A, SEMA3C, SFXN1, NFATC3, NSD1, EEF2

Down-regulated or lower (499):
ABCC3, ABHD11, ABHD18, ACACA, ADCY8, ADGRG6, AFF1, AFG2A, AGAP1, AKAP1, AKAP13, ANLN, ANP32B, APBB2, APPBP2, AREG, ARHGAP11B, ARHGDIA, ARID1A, ARNT2, ARTN, ASAP2, ASF1B, ASPH, ASPM,
ATAD2, ATP5F1E, ATP5MC1, ATP6V0D1, AURKA, AUTS2, AZIN1, BARD1, BAZ1A, BICDL1, BID, BLM, BMP7, BRCA1, BRCA2, BRI3BP, BRIP1, BTBD1, BUB1, BUB3, CA8, CACNG4, CAMKK2, CAPZB, CASK,
CBX5, CCDC93, CD81, CDC25C, CDCA5, CDK17, CDK5RAP2, CDR2, CDT1, CDYL, CENATAC, CENPE, CENPF, CENPK, CENPP, CEP55, CHD1, CHLSN, CHST15, CKAP5, CLASP1, CLDN7, CLSTN2, CNST, COBL,
COBLL1, COMMD10, COX6C, COX8A, CSE1L, CTBP2, CTNND2, CTTN, CUX1, CYBA, CYP1B1, DAAM1, DARS1, DBF4, DCAF10, DCBLD2, DDB2, DEK, DGKH, DHDDS, DHX15, DIAPH1, DIAPH3, DNAJC1, DPH6,
DPM1, DPP9, DSTN, ECT2, EDC3, EGR1, EHBP1, EIF2S1, EIF2S3, EIF3H, EIF3I, EIF5AL1, ELOF1, EMCN, EMP2, ENO1, EPB41L2, EPC2, EPCAM, EPHA4, ERBB4, ERBIN, ERRFI1, ESR1, ETFA,
EVL, EXT1, FAM120AOS, FAM174B, FANCA, FANCD2, FANCI, FAU, FBXL17, FBXW7, FMR1, FOXK1, FOXO3, FOXP1, FXYD3, GABPB2, GAPDH, GAREM1, GAS2L3, GATAD2A, GFRA1, GIPC1, GLRX3, GNA13, GNA14,
GPATCH8, GPRC5A, GSPT1, GSR, GTF2IRD1, GTF3C4, H1-10, H2AJ, H2AZ2, H3-3B, H4C3, HEATR5B, HECTD1, HIP1, HNRNPAB, HNRNPD, HNRNPF, HS6ST3, IER2, IFI27, IFI6, IFITM3, IGF1R, INO80, INPP4A,
INPP4B, INSR, IP6K2, IQGAP1, ISG15, ITFG1, ITGB1, ITGB5, JARID2, JPT1, KAZN, KIF11, KIF14, KIF16B, KIF18A, KIF20B, KIF22, KIF23, KIF4A, KNL1, KNTC1, KPNA2, KPNB1, KRT18, KYNU,
LAD1, LCOR, LDLR, LDLRAD4, LMNB1, LNPEP, LOC112694756, LRP1B, LRP5, LRPPRC, LSR, MACC1, MARCHF6, MAST4, MAU2, MCM10, MCM6, MDM2, MDM4, MED12L, MEF2A, MEGF9, METRN, MIDEAS, MINDY2,
MIS18BP1, MKI67, MMS22L, MROH1, MRTFA, MRTO4, MUSK, MYBL2, MYH9, MZT2B, NAV1, NCAPD2, NCAPG2, NCOA3, NDUFAF6, NDUFS6, NEBL, NECAB1, NECTIN2, NEDD9, NEMP1, NHP2, NHSL1, NIBAN2, NSD2,
NSMCE2, NT5C3A, NUCKS1, NUFIP2, NUP107, NUP188, NUSAP1, ODF2, PABPC1, PANK2, PARD6B, PBX1, PBX3, PCDH7, PCED1B, PCGF6, PCNT, PCSK6, PDE6D, PDE7A, PFKL, PFKP, PHC3, PIK3R1, PIP4K2A,
PLCB1, PLEKHA7, POLK, POTEF, PPIB, PPM1D, PPM1E, PPM1G, PPP2R5C, PRC1, PRDX2, PRELID1, PRICKLE2, PRIM2, PRKCA, PRKCH, PRKCSH, PRKDC, PRKRIP1, PRPSAP1, PRR11, PSMB7, PTBP3, PTK2, PTMA,
PTP4A2, PTPRE, PTPRF, PUM1, RAB10, RAB22A, RAB2A, RABGAP1L, RAD18, RAD21, RAD51B, RAD51C, RANBP17, RANGAP1, RARG, RB1, RBL1, RBM47, RBPMS, RFC2, RFC3, RFWD3, RGS12, RGS3, RHEB,
RHPN2, RNF150, RNF168, RNF181, RNF216, RNF24, RORA, RPL13A, RPL14, RPL15, RPL18, RPL19, RPL28, RPL29, RPL30, RPL35, RPL35A, RPL37, RPL38, RPL4, RPL5, RPL8, RPLP0, RPLP1, RPN1,
RPS11, RPS14, RPS17, RPS19, RPS2, RPS24, RPS29, RPS3, RPS5, RPS6, RPS6KB1, RPS7, RPS8, RPSA, RRM1, RUNX1, SACK1H, SASH1, SBNO1, SCAI, SCARB1, SCCPDH, SCD5, SCUBE2, SDHA,
SDK1, SEC11A, SEPTIN9, SERP1, SERPINA3, SET, SETDB1, SGPP1, SH3D19, SIPA1L3, SKA2, SKIL, SLC1A5, SLC25A16, SLC39A6, SLC4A7, SLC6A4, SLC7A5, SLC9A7, SMAD3, SMARCB1, SMC4, SMURF1, SMYD3, SND1,
SNRPB, SNX8, SOX4, SPC24, SPIRE1, SPNS1, SPTBN1, SRBD1, SRP72, SSR2, SSR4, ST3GAL1, STAT1, STK39, SULF2, SUPT16H, SYNE2, SYT12, SYTL2, TACC3, TAF3, TAF4, TANC2, TBCD, TCOF1,
TFF1, TGFB2, TIAM1, TK1, TLE1, TMEM150C, TMEM178B, TMOD3, TMPO, TMSB10, TMTC2, TNRC18, TOP2A, TOR1AIP2, TPI1, TPM3, TPM4, TPX2, TRA2A, TRAF3, TRAP1, TRAPPC9, TRIM33, TRIM37, TRIO,
TRPS1, TSEN54, TTC17, TTF2, TTL, TUBA1B, TUBB, TUBB4B, TUBD1, TUBGCP5, TXN2, UBA2, UBE2N, UBR5, UBTF, UGDH, UQCRC1, USP1, USP3, USP32, USP34, USP9X, VASP, VAV3, VMP1,
WASF2, WDHD1, WDPCP, WDR20, WEE1, WIPI2, XBP1, XRCC2, XRCC5, XRCC6, YWHAE, YWHAZ, YY1AP1, ZHX2, ZMYND8, ZNF106, ZNF217, ZNF331, ZNF367, ZNF638, ZNF644, ZNF804B, ZNRF1, ZNRF3
